Organism: Homo sapiens
Source: Enrichr library HDSigDB Human 2021
Set type: gene signatures collected for Huntington's disease research
Resource: https://www.hdinhd.org/

Genes (1546):
STAP2, MAP4K3, ATN1, LPAR1, B4GALNT1, HOXB8, DLG4, ACTR1A, JPT1, FILIP1L, RAPGEF1, PFKM, KIF22, FRMD8P1, LRRC75A, PPP1R13L, GREB1L, GULP1, SFPQ, COL6A3, NID2, ST6GALNAC2, SYNE2, ASF1B, GJB4,
CDK1, MEN1, KCTD10, SASS6, PXDN, ADGRE5, S1PR2, ICAM5, TRAM2, PKP4, RYK, CDCA8, KLF13, TNFSF12-TNFSF13, CRAT, IQSEC2, COL6A1, HASPIN, SH3BP4, LIPA, EMP3, BBS1, KCTD20, BACE1, WDR1,
AHDC1, HDAC5, RBL2, VSIG10, RAB30, CCDC80, PARPBP, PODXL2, EBF3, SH3GLB2, KANK1, MOSPD3, CASTOR2, DLGAP5, OPLAH, TUBB2B, ADGRG6, MSL1, TGFBR2, PRDX2, ACADVL, TLE5, GPR153, AXL, HMG20B,
CC2D1A, DAAM2, HELZ, FAM111A, GAB1, NEDD9, KCTD11, KIF2C, WDR35, SIK3, RIN2, SFXN3, RAD54L, BARD1, PRRC2A, ATOH8, JUNB, TPST1, MRTFA, BIRC6, BTG2, TAF9B, KIF24, RAB5B, WDR47,
ARHGEF39, ARMCX2, HOPX, GLUD2, TFEB, TMEM44, TUBG1, TGFB3, OSR1, GCNT1, CD248, ABL1, SEMA3E, CALM3, CAMTA2, ITPKB, TJAP1, SPCS3, WIPI1, FAM241A, CDH17, RAD51AP1, TEDC1, TMEM131L, PDE4A,
LDLRAD4, ARHGAP31, RARG, ORAI2, AGAP2, ST3GAL2, SGCD, E2F2, KIF1B, OMD, AQP1, SNTA1, SHISA4, IL10RB, ETFDH, ASXL1, RAB3D, TNRC6B, TUBB6, TNFAIP8, TROAP, CNP, PTMS, CEP89, ANGPTL4,
PPP6R1, TRIB2, GTF3C4, MINDY2, FOXM1, SUN1, PBX1, GTF2I, PLEKHG2, SREBF1, ZNF462, ZFPM2, EHMT2, RNF150, CDC42EP2, PDLIM4, RNF135, ZNF710, MPRIP, ARID2, ABCA2, BNC2, CDK2, TCF7L1, ERCC3,
FURIN, SH3PXD2A, DENND4C, RBM12, KMT2E, KREMEN1, ZNF281, DDX6, ARRB1, PARP3, SHC1, GEN1, CD82, STRIP1, WDTC1, EGR2, CAND1, ADCY6, MAPK3, WNT10B, CDKL5, GPSM1, STAT5B, KBTBD4, PTPN14,
KMT2B, ZNF436, NOTCH2, TNRC6A, CEMIP, MASTL, PLAT, TUBB2A, ERCC6L, MED14, CCNB2, KIF11, WDR19, POLH, ARHGEF18, DBN1, GPER1, DISP1, CDCA5, PAQR4, VDR, MAML2, OTUD5, FHIP1A, CDC42EP5,
FOSL2, CHTF18, G3BP2, GCOM1, S100PBP, SCRN1, KDM5D, RAB11FIP4, SCHIP1, DAB2IP, TMPO, ITGA3, TYRO3, SDHA, BCL9, STARD13, MARVELD1, GNG11, SYNJ1, GTPBP1, GANC, MYO18A, ANXA2P2, S100A10, WDFY3,
AMER1, USP5, MYL6B, PLCB1, ASB8, TSC22D1, DNM1, KIAA1671, ASPN, PTPN1, SH3D19, PLCB3, MTMR12, CNKSR1, ACVR1, AIF1L, SPON2, RADIL, PLEKHG3, CDK14, ADGRL3, SMARCC2, CAV2, EXOC7, TP53BP1,
TRIO, HOXB5, RFLNB, EPS15L1, FANCA, NUSAP1, ADAMTS5, PHKB, FRYL, PLEKHB2, PIK3CB, ADAMTSL4, FOXD1, ULK1, NACC1, BICRA, PATZ1, INTS3, THBS1, LTN1, MYO1C, IFITM3, TRAPPC11, MYO9B, SORBS2,
ZDHHC18, CIC, BCOR, JUP, CCN1, CLIP3, TSPAN3, FHOD1, NREP, FSCN1, CDKN3, RIPOR1, SAMHD1, AKAP13, LIMA1, POFUT3, UTP14C, ATG2A, TRIM59, PCGF2, HSPA1B, IPO9, INPPL1, QSOX1, HMBOX1,
IFFO1, MAP7D1, WLS, CEP55, KDM5C, TRMT2B, ARHGAP19, ACTG1, PRRX1, TMEM43, C1QTNF1, UBA1, ADAP1, UEVLD, CBX6, SPTAN1, BAHD1, ELL, DSP, EFNB2, COG4, RPRD2, STK35, FMNL3, TENT5B,
CTDSP2, TK1, SEPTIN9, SEMA3F, GLT8D2, RAP2B, L3MBTL3, PIP5K1C, LYSMD1, BCR, PDS5B, FUS, FBN2, USP35, B4GAT1, EBF1, SMARCC1, ZNF608, PLK1, PER1, STX2, MKI67, OLFML3, LRRK1, ANP32E,
ARF3, FAM168A, CD24, PMPCA, APBB2, ABHD1, OTUD7B, CUL7, CHD3, RABGEF1, HMMR, PHACTR4, PTPRD, PRAF2, SPC25, SLC6A6, CAVIN1, SESN1, DEPDC5, HES1, NACC2, INPP5K, IFITM1, KLHL20, CA13,
TJP2, TUBB, KIAA0232, LMTK3, NDE1, PLEKHH2, FMN1, FLII, CHD6, PIMREG, BAG3, YWHAH, ARSJ, SRGAP2, ARHGAP11A, STX11, CENPL, CALHM2, CDKN2C, ERC2, LIN37, SH3BP1, ERF, APC2, HP1BP3,
ARHGEF40, KLC4, MAGI3, SLC18B1, BMF, SYNE3, KIF14, RBM10, SIN3A, CDCA2, ZNF385A, POMT1, KNSTRN, CENPA, BRCA1, NFATC2IP, PEG10, ASAP1, TMEM176B, KIF4B, RNF216, EPB41L2, BRIP1, CLIP2, ACTB,
SNTB2, FAM76A, TBC1D23, NEK2, ATAD2B, TSPYL6, COL3A1, BCORL1, ROR1, CRYAB, MN1, GRIK5, ARHGAP10, DCAF7, AMBRA1, FZD8, SLC10A7, PBX3, PEAK1, MYOF, DUSP14, DYSF, TESK2, CDC42EP1, STIL,
OSBPL3, TBC1D1, GALNT7, INF2, LRCH4, MACF1, CHST12, RIN3, PJA2, KAT2B, PLEKHA4, FERMT2, AHNAK, SBF1, REL, PHIP, CLIC1, NAPRT, ZNF266, LZTS3, ADGRE2, RTL8C, CERK, ATXN7L3, MECOM,
WRN, MELK, MET, SYK, MTCL2, DLST, DHRS1, FANCI, RTL8A, NCOA2, GNAS, FOXO1, SPECC1, G2E3, FANCD2, HIP1R, DEPDC1, ADD3, PTCH1, SEPTIN5, LAMB2, DPY19L3, TICAM1, TGFB1I1, MYH9,
CASTOR3P, HSPB1, CSAD, NCAPH, ABCA1, CDC42EP3, N4BP3, GPM6B, C1QTNF12, PYGO2, SHROOM1, RAD21, USF3, THBS3, MARCHF2, CBX5, CDCA3, MTMR4, TNFSF12, PXMP2, AGO1, RPA1, SGSM2, UBE3B, PHC3,
STK24, KCND1, CHD8, FAM234A, MRGPRF, DIAPH3, MECP2, CLSPN, GLTP, SLC1A2, OSBP, KIF20B, CDKN2D, GNAQ, CKAP5, DNAAF3, HDAC7, SYNRG, HERC1, EGR3, VANGL1, FBXO2, LRWD1, POT1, COL4A5,
MEGF8, KIF15, RBM14-RBM4, CHD9, STAU1, PRPF8, SIM2, ANKRD34A, TP53BP2, TCF7L2, VGLL3, ARID1A, ACAA2, DENND5A, POLR2M, LHX9, SH3KBP1, THRA, KLHL36, PAK1, DNAJB4, ECE1, KIRREL1, ZNF260, TRIB1,
NEK6, PCDHGC5, LFNG, TNIP1, CENPX, PPP2R5D, NFATC2, PPP1R13B, CDON, CDC25B, TCAF1, RAP2A, PPP2R5E, GON4L, CTC1, ARHGEF12, SIX4, NCAPD3, TLE6, MCM3AP, LPP, PHTF1, LLGL2, ATL3, HADHA,
DENND2B, TCEA3, RFWD3, VIM, NATD1, TRIM24, GSN, DIP2A, RASAL2, GADD45G, ZNF512, TRAPPC1, ABHD14B, SYVN1, SLC25A12, KANK2, WDR6, HACL1, NADK2, STIM1, CENPE, POLRMT, TIAM2, HID1, CPT1A,
FLNA, PPP1R7, TTK, PRKAA1, WASF1, NDUFS2, BCL2L11, PIEZO2, YPEL1, PTGES, UCP2, PPM1F, ANLN, CSRP2, RDH10, E2F7, SEC24B, PAPSS1, ZMYM3, ZNF618, MFAP5, STON1-GTF2A1L, ZNF395, BAHCC1, DDX11,
ANXA1, SKI, CAND2, CHST15, MYZAP, IL18, ADK, ZFP36L2, H2AZ2, GTSE1, TOR4A, GCC2, GPC3, MAPK8IP1, SPARC, TPX2, MAP2K4, SH3GL1, TMEM176A, EHD4, KLHDC8B, CSRP1, NAPEPLD, SYTL2, ARHGAP29,
MAST3, CNOT12, TSC2, GLI3, ANKRD52, TCF12, CREB3L2, CCNG2, AKAP17BP, MIDN, PTK7, PCYT1B, PXN, TCTN2, CASKIN2, CDH18, ATP8B2, LRP1, SOX5, HADHB, WNK1, ANKRD44, JADE2, MGAT3, ZDHHC8,
ZEB1, FRMD6, ADAMTS7, ZSWIM4, PIK3R3, BCAT2, FBXO5, BIRC5, NUDT4, DDAH1, ADD1, MZF1, SEPTIN11, MAP1A, ITGA10, ARID5B, N4BP1, NAV1, ANXA11, IQCJ-SCHIP1, VPS13D, DYNLT1, CTIF, HBEGF, ELL2,
PTTG3P, NHSL1, GAL3ST1, CEP350, ILK, CACNA1G, TLE4, SLFN13, RBFOX2, DIP2B, NUAK1, ARHGAP18, APOBEC3D, TMEM63A, KDM3B, WBP1, LIMCH1, PLEKHG4, DNMT1, CMIP, ITGB5, UTP14A, GLYR1, TCP11L1, CCNA2,
SMARCA4, SSC5D, BAIAP2, SPRED3, LUZP1, DOLPP1, TNFRSF1A, KALRN, SNAPC2, MARCKSL1, NUF2, IGF2BP3, HAGHL, AP2A2, SIPA1, FANCM, LMTK1, TSPYL1, CBL, RTL8B, GAS2L1, BCL9L, VMAC, CYFIP1, KLHL5,
RHBDF1, SRPX2, DSE, HK1, ACTN4, ELK3, CTPS2, SLC25A10, NOD1, KIFAP3, MT-ATP8, FLNB, VSIG10L, PIAS1, PCLAF, EMP1, EVA1B, TPM4, ZBTB5, ZHX3, COL5A1, CD151, PTGFRN, ANTXR1, BRD8,
ZNF561, NOL4L, ADAMTS1, KIAA0586, IP6K2, PRRX2, BAK1, MAP3K14, SLX4, SUFU, PRKD2, MACROH2A2, MOB3A, ZNF318, MAST4, TRAF4, EHD2, APOBEC3H, KLHL18, CRTC1, RAB3IL1, TICRR, CTBP2, MT-ND3, WASF2,
GSE1, CAV1, SLC41A1, DAB2, MXD3, NSF, MEST, PPL, BBS9, TGFA, RRAS, PTTG2, ETS1, SALL2, CYP39A1, PDCD4, NDNF, ACADM, COL6A2, EPHB3, CLIP1, RTN4, PHLPP1, ODF2, NRP1,
LMNB1, DDR1, IL13RA1, GNA14, NUMA1, CTTNBP2NL, PTOV1, SCUBE3, PCOLCE, SEMA4B, MAP3K4, IRS1, AMOTL2, SUOX, GLRX, GARRE1, KNTC1, UNC119B, KIDINS220, SLC4A2, ATP10A, CTNNAL1, TKFC, SIX1, ADAMTS4,
HERC3, SIX5, SSH1, LRCH1, CYP26B1, MGAT1, FLOT2, EMILIN1, CNN2, CYTH3, DEPDC7, SLC9D1, GPC4, MRTFB, PLEKHG5, SLFN11, CARD10, CAVIN4, RAB29, AJUBA, SDC2, PLXNB2, SMARCD2, AIRN, TXNIP,
EIF4EBP2, NEIL3, ACAP3, ZNF562, RAB13, NXN, FZD1, NLGN2, NYNRIN, ZNF827, PHKA2, NFKB1, SLC44A2, PHLDB3, IGF2BP1, KCTD12, CHMP4C, NCOR2, ZKSCAN5, ARL6IP5, MIS18BP1, PTPRJ, PXMP4, FBN1, PAK3,
E2F8, GID8, TGM5, RNF122, DIPK1A, CDC42EP4, TTYH3, EPPK1, FSTL1, ADGRL1, RBMS3, SLC36A4, C1QTNF6, CALM2, CEP72, CHRD, PCDH19, PLD2, PTCD1, KIF13B, TUBA1B, ELMO2, HECTD4, ZNF217, TUBA1A,
DDX11L8, HDAC6, PPFIBP1, CASP12, CEMIP2, ISYNA1, TMEM170A, SOD3, CDC42SE1, NEMP1, TAOK2, FAM110A, TMEM198B, TNRC18, COL1A2, AKT3, NPNT, ZBTB3, ARHGAP32, UTRN, IGF1R, KIF18B, NOTCH1, TCF3, TCF19,
ADAM15, ST6GALNAC6, ZFTA, IQGAP2, MAEA, MAML1, SMARCD3, PLCD1, LYNX1-SLURP2, SACK1D, TACC3, FAM20B, ZNF469, CEP170, TAX1BP3, ABLIM1, DNMBP, KDM1A, NSMF, TNS1, PCNT, DDX12P, ARHGAP1, TGFB2, PRKACA,
MRNIP, SORBS3, EPN3, RSF1, ZNF282, IFITM2, TIMP2, SCN2A, MXRA8, KIAA1217, EHBP1L1, STXBP3, KIF18A, ZZEF1, PHLDB1, RXRA, TNS3, STAT3, RBM14, SPRY1, TBC1D14, ANO6, UHRF1, ASAP3, FLOT1,
FCGRT, ST8SIA2, HTT, PIF1, SYNGAP1, LMCD1, GBF1, CYB5R3, SESN3, CEP192, FMNL2, LHFPL6, SH3PXD2B, NCAPD2, MAP3K12, YY1AP1, CDC25C, PIDD1, SRRT, CNST, PIK3IP1, CCDC74B, CRIP2, EVC, AARS2,
GXYLT2, TPM1, NEK8, CKAP2L, FRMD4A, CAPN1, TRERF1, VEGFD, KIRREL3, CCNF, VASP, CYBC1, TRIP12, CAMKK1, ANKRD35, PCYT1A, SACK1H, FZR1, RANBP10, MAGED1, DOCK7, UBE2C, FZD2, IQGAP3, CNOT3,
KIF20A, STON1, KANK3, ATP1B2, SF3A1, FOXC1, ABCA3, MARK2, HDAC1, ARHGEF17, MICAL3, CENPF, S1PR3, ECT2, TCAF2, IFFO2, LDB1, SHROOM3, TLE2, ZNF687, ATP2B4, TLR2, MAP3K1, CCND3, SETD1B,
CPM, HSPA1A, BACH2, MYADM, AURKA, BCL2L13, BICD2, KNL1, PTPN12, ZHX1, MYH10, CORO1C, ARRDC1, CTXN1, MYPOP, CTNNA1, SKIDA1, S100A13, APOBEC3G, RPS6KA5, KIF4A, SGO2, LIMK2, CA5B, MAPK14,
RGS4, ID3, MME, APAF1, DNAAF9, ERC1, ZER1, ARNT, AKAP17A, ANKLE1, BTBD2, TIPE1, DYNLL1, KAT6A, JARID2, NFIX, OBSL1, TTC28, EGFR, PRR11, EML1, SPEG, MARK4, NIBAN2, DAG1,
STK36, CASP6, MTMR11, BSDC1, SPAG5, RARA, H3-3A, PTK2B, SERTAD3, CENPC, ANXA2, WBP1L, SVEP1, PDP1, ST3GAL5, POLR2A, APOBEC3B, PALD1, CENPP, TJP1, PRUNE1, ANAPC2, WDR76, FZD4, PSPC1,
ZNF324, PRKD1, TMEM38A, ELL3, MLLT3, AHR, HSPG2, CKAP2, GMPR, VGLL4, STXBP1, TBX15, ZNF521, RPGRIP1L, AAK1, IRGQ, WWC2, APBB1, CENPM, ABCB10, SMTN, MAPRE3, TSPAN9, STAT5A, RTL5,
MED25, ATP7A, TSPAN5, IFT70A, MTA3, DIXDC1, RAPGEF3, DNAJC12, COL16A1, TUBB4B, MYLIP, SKA3, PEX19, BUB1B, DCAF5, ARL4C, GLIS2, PPP1R18, NUDT22, TNFAIP6, PCDHGC3, MAP6, PRKAR2B, LMNB2, HNRNPR,
CTNND1, DOCK1, RND3, SERTAD4, LRIG1, RANGAP1, CAPN2, UNC5C, RUBCN, ZNF324B, DFFA, KIFBP, SMAD3, PML, PHF13, MCM9, COL1A1, WNT10A, ATP5IF1, TLE3, PLEC, PDPR, ZNFX1, MDC1, ASPM,
DNAJC28, VWA5A, PHF21A, TCF7, CRKL, SYNPO, TRPS1, OSBPL5, S1PR1, APOBEC3F, HCFC1R1, RTKN, PLSCR4, ACTN1, ANXA7, TEF, NFIC, A4GALT, ARC, PRC1, PPFIA3, DOCK6, AAGAB, DUSP10, CACNB3,
SOCS5, HJURP, CCAR2, ARHGAP28, POLQ, IDS, ANK3, APCDD1, PALLD, EME2, LRRC17, INCENP, STXBP6, BMP1, WDR33, SEC24C, ZCCHC8, LRSAM1, CREB3L1, MYO10, USP22, KLF3, COL11A1, CNOT1, XKR5,
ARHGAP23, EPHB4, ERBB2, MINK1, DSTYK, CIT, TENT5A, ARID4A, TMEM119, OLFML2B, FNDC3B, PPP2R5B, FAM171A2, ANO8, ABCD1, ETV6, IFT70B, GIPC3, TAF6, KIF23, LRP6, S100A11, DEPDC1B, POU2F1, CTXND1,
PHF19, SHCBP1, CIAO3, PRR14L, SGMS1, RRAD, SAPCD2, TRRAP, H2AX, DLGAP4, TBL1XR1, HIPK2, ARHGAP6, TOX4, AP2B1, PIK3R4, ATF7IP, LMNA, MYORG, NPEPPS, WNT2, CCNB1, APH1B, GNAI2, MYO1E,
NRM, ALCAM, SSBP3, ZNF579, SNAI1, ISM1, UBR5, EGR1, NAP1L4, MICALL2, TOP2A, TANC1, KCTD17, MOB3B, TPM2, ARRDC4, NNT, AMMECR1, LYNX1, FHOD3, DDX46, HNRNPD, PLEKHG1, SPTBN1, CENPT,
AXIN2, PLK4, BCKDK, CPAP, FCHSD2, FZD5, PRR12, LASP1, LOXL3, TLN1, CTTN, GAS2L3, ITSN1, NAP1L3, GRK5, IDH2, CHST1, KIFC1, RACGAP1, CXXC5, PRELP, KDM2A, TSHZ1, LRRK2, CHP1,
CHD4, TNFAIP3, LRBA, IRF2, LRRC42, DLG5, MXD1, VIRMA, PYGB, IKZF2, CBLB, ANXA6, PBK, MXD4, S100A4, NUMBL, TM4SF1, SPIN1, TCAF2C, IQSEC1, SCAF1, H3-5, NUMB, VWA8, PLSCR3,
PLXNB1, AURKB, MTOR, LNPEP, CRK, CCDC74A, PIP4K2B, MTAP, ZBTB38, PIAS3, PKD1, NFKB2, DLC1, PRR5L, DDAH2, RASSF7, GNB4, LXN, VCL, DCAF11, GTF3C5, MICAL2, HOMEZ, FNBP1, MCM5,
MOV10, SCX, LIX1L, FRMD8, DHX9, TNKS, ARHGEF19, PIK3R2, PPP2R1B, PDLIM2, RAC1, MAGEE1, PALM2AKAP2, GDI1, DOCK5, RRM1, HIP1, CCDC102A, OPHN1, PCBP4, PARVA, MSRB3, FGD1, GLUD1, MYLK,
LPCAT4, LIMD2, TEAD3, HDLBP, HACD4, PCDH18, CPT2, AGTR2, FGF18, RFX5, AKAP12, PTTG1, PWWP3B, PLS3, GAMT, SNX9, CDK19, GPSM2, FOS, EFEMP2, ZFHX3, ZFHX2, ENC1, CRYBG1, ESPL1,
RAD54L2, KLHDC8A, BCAR1, PPIL2, LMLN, GPRC5C, WIPF2, NFIA, PEG13, MYCBP, RRM2, CDC20, PLEKHA2, LRRC8C, SETD7, AMOT, FLRT2, FARP1, PPP6R3, SPACDR, SH3BGRL3

Set: Genes Down-Regulated In Meclizine Treated STHdhQ111 Vs Control GSE129143
Study: GSE129143
